Gene set: atopic dermatitis DOID-3310 human GSE32924 sample 857
Species: Homo sapiens
Database: Enrichr library Disease Perturbations from GEO
Study: GSE32924
Set type: genes differentially expressed in disease samples or models against controls
Resource: http://www.ncbi.nlm.nih.gov/geo/

Up-regulated or higher (270):
ABCA7, ADAMDEC1, ADIPOQ, AKR1B10, ALDH16A1, ALYREF, ANGPTL4, ANTKMT, AOC1, APELA, APOBEC3A, APOBEC3B, AQP5, ARFGAP1, ARMC6, ATP13A2, BCKDHA, BCL2A1, BRCA2, BUB1B, C19orf48P, C1orf159, C5AR1, CBLN2, CCDC142,
CCL17, CCL18, CCL26, CCNB1, CCR1, CD320, CD52, CDC20, CDC25B, CDC42EP5, CDC6, CDC7, CDCA3, CDCA5, CDH3, CDK10, CDT1, CENPE, CEP55, CH25H, CHI3L2, CKS2, CLEC4G, COG7, COL6A5,
COL6A6, COMP, COMTD1, CRISP3, CRLF1, CSPG4, CTSD, CXCL1, CXCL10, CXCL11, CXCL8, CYP1A1, CYP24A1, CYP27B1, DEFB4A, DEPDC1B, DHRS13, DLGAP5, DSG3, DTL, DYNC2I2, E2F8, ECSIT, EIF1AY, EIF3C,
ELMO3, FAM238C, FBXL19, FDPSP2, FLJ21369, FLJ45482, FOSL1, FOXM1, GALNT6, GATC, GJB2, GJB6, GOLGA7B, GPR15LG, GPRC5A, GPX2, GSDMD, GZMB, H19, HEATR3, HGS, HMMR, HP, HTRA3, IFI27,
IFI35, IFI6, IGFL1, IGFLR1, IL7R, IRF7, IRF9, IRX4, ISG15, JMJD7-PLA2G4B, KDM5D, KIF14, KIF18B, KIF20A, KIF2C, KIF4A, KLK8, KREMEN2, KRT16, KRT6A, KRT6C, LCE3D, LCK, LEP, LITATS1,
LMNB2, LOC100134445, LOC100134822, LOC100287529, LOC100288152, LOC100506728, LOC100506966, LOC100510495, LOC114224, LOC644613, LOC646014, LRP8, LTB4R, LTF, MAP3K14, MCM5, MELK, METTL1, MICAL1, MKI67, MMP1, MMP12, MMP3, MMP9, MRTO4,
MVP, NCAPG, NDC80, NEK2, NETO2, NEURL2, NICOL1, NOC4L, NRTN, NUF2, OAS1, OASL, OIP5, OLFM4, OPLAH, ORC6, P2RY2, PAQR4, PAXX, PCLAF, PEX6, PGF, PGGHG, PI15, PI3,
PLA2G2A, PLVAP, PNP, POLD1, POLQ, POLR2J3, PPAN, PPFIA3, PPP6R1, PRMT7, PRR5, PRSS27, PRSS53, PSENEN, PSKH1, PSMB10, PSRC1, PTP4A3, PTTG1, PUSL1, PXDN, R3HDM4, RAMP3, RAVER1, RBM14-RBM4,
RELB, RHCG, RPS4Y1, RPS6KB2, RRM2, RTP4, S100A12, S100A2, S100A7, S100A7A, S100A8, S100A9, S100P, SAPCD2, SARS2, SCAND1, SCO2, SECTM1, SELE, SELENOO, SERPINB4, SHCBP1, SHMT2, SIGLEC1, SLC38A5,
SLC52A1, SLC7A5, SLX1A, SLX1B, SNHG3, SNORA21, SNORA28, SPC25, SPP1, SPR, SPRR2C, STEEP1, STRA13, STYK1, TCIRG1, TCN1, THY1, TK1, TMC4, TMEM160, TMEM267, TMPRSS4, TNC, TNFRSF12A, TP53I3,
TRBC1, TRIP13, TTK, TYMP, UBD, UBE2C, UGT1A8, UHRF1, UPP1, USP9Y, VMP1, VPS9D1, VSNL1, WFDC3, WNT5A, ZBED2, ZBTB42, ZC3H12A, ZNF785, ZWINT

Down-regulated or lower (330):
AADAC, AADACL2, AASDH, ABCA12, ABCA13, ABHD12B, ACADL, ACER1, ADAMTSL3, ADGRF4, AGR3, AGTR1, AHNAK, ALDH1A1, ALDH3A2, ALDH3B2, ALKAL2, ALOX12, ALOXE3, ANG, ANKRD20A9P, ANKRD33B, ANXA9, AQP9, ARHGEF26,
ARIH1, ASPRV1, ATP6V1A, BCHE, BEX4, BEX5, BLMH, BMAL1, BPIFC, BTBD16, BTC, C14orf132, C1QTNF7, C3orf52, C5orf46, CARD18, CASP14, CASQ2, CCDC80, CD207, CDH1, CDSN, CDV3, CERS3, CHMP4C,
CHP2, CLDN1, CLDN23, CLDN8, CLINT1, CNGA1, CNTN1, COBL, COCH, COL17A1, COPG2IT1, CORIN, COXFA4L3, CP, CPA3, CPE, CPZ, CRCT1, CST6, CTSO, CTSV, CYP2C18, CYP2J2, CYP39A1, DDX17,
DDX6, DEFB132, DGAT2, DLX5, DMKN, DNASE1L2, DSC1, DSG1, DUSP5, EFNB2, EGR3, EIF4E3, ELMOD1, ELOVL3, ELOVL4, EMB, EMBP1, EMX2, ENPP5, EPHX2, ETFRF1, ETV7, EZR, F2RL1, F3,
FABP7, FHL1, FIBIN, FLG, FLG2, FNDC1, FOS, FOXD1, GALNT12, GAN, GAS7, GJB5, GLRX, GNPDA2, GPAT3, GPR34, GPRASP1, GREM1, GRHL1, GTF2F2, GTF2I, GXYLT2, H2AC6, H2BC21, H2BC5,
HBA1, HBB, HHATL, HLA-DQB2, HLF, HMOX1, HPGD, HPGDS, HS3ST6, HSD11B1, HTATSF1P2, IDE, IGDCC4, IGFL2, IGSF10, IL17D, IL37, IL38, IL7, INPP5A, INSYN1, JCHAIN, KANK4, KANSL1-AS1, KCNK2,
KLF4, KLK5, KLK7, KPLCE, KRT10-AS1, KRT2, KRT23, KRT25, KRT27, KRT33A, KRT34, KRT71, KRT77, KRT79, KRTAP1-1, KRTAP1-3, KRTAP1-5, KRTAP17-1, KRTAP19-1, KRTAP2-1, KRTAP2-2, KRTAP2-4, KRTAP3-1, KRTAP3-2, KRTAP3-3,
KRTAP4-1, KRTAP4-12, KRTAP4-2, KRTAP4-3, KRTAP4-4, KRTAP4-6, KRTAP4-7, KRTAP4-8, KRTAP4-9, KRTAP9-3, KRTAP9-4, KRTAP9-8, KRTAP9-9, LCE1B, LCE1E, LCE2B, LDAF1, LGALSL, LGR5, LINC01305, LOC100130476, LOC100288092, LOC100289632, LOC100506992, LOC100507100,
LOC100507273, LOC100508226, LOC100509764, LOC101926960, LOC101927164, LORICRIN, LY6G6C, LYVE1, LYZ, MAB21L3, MAL2, MALAT1, MAMDC2, MAP3K1, MCOLN3, MEGF9, MFSD6, MMP27, MMRN1, MS4A2, MSMB, MTPN, MUC15, NAP1L2, NAP1L3,
NBPF20, NECTIN4, NPIPB15, NXT2, OGN, OMD, ORMDL3, P2RX1, PALMD, PCDHB10, PCP4, PDGFC, PDGFRL, PKIB, PKP1, PLA2G7, PLAAT1, PLGLA, PLN, PLP1, POF1B, PON3, PPP1R14C, PPP3R1, PRG4,
PRKRA, PRR4, PRR9, PRSS12, PSAPL1, PSAT1, PSG4, PSG7, PSORS1C2, PTGS1, PTPN21, RERGL, RGS13, RNASE7, RNF146, RNF180, SBSN, SCCPDH, SCEL, SCGB2A1, SDR9C7, SERPINA12, SERPINA5, SERPINB12, SERPINB2,
SERPINB7, SETP4, SFRP2, SGCG, SGPP1, SLC16A10, SLC18A2, SLC1A6, SLC27A2, SLC46A2, SLC6A9, SLURP1, SP8, SPAG1, SPEN, SPINK5, SPRR1A, SPRR1B, SPRR4, SRGAP2C, SUPT16H, SVIP, TAC1, TEDAR, TEX10,
TJP1, TMEM116, TMEM170B, TMEM200A, TMEM254, TMEM255A, TMEM45A, TMPRSS11E, TNMD, TNN, TOP1, TP53, TPRG1, TRAM1L1, TSIX, TSPAN5, TSPAN8, TXNIP, UBL3, UPK1A, USP16, WFDC12, WIF1, XG, XGY2,
XIST, XKRX, XRN2, ZBTB6, ZNF134
